Organism: Rattus norvegicus
Source: Enrichr library DrugMatrix
Set type: genes differentially expressed in rat or human cells and tissues after a compound
Resource: https://ntp.niehs.nih.gov/drugmatrix/

Up-regulated or higher (313):
Mrps24, Khk, Ephx1, Inmt, Pcsk6, Adora1, Unc5a, Ppp1r1a, Fzd5, Dus1l, Snw1, Cbs, Ndufs7, Pfdn5, Mgat3, Usp2, Map2k5, Puf60, Vipr1, Gpx3, Pccb, Gss, Fxyd2, Lad1, Selenbp1,
Cdkn1c, Rpl12, Snn, Wfdc2, Hibadh, Mrpl16, Gars1, Pcmtd2, Zfp219, Osgin1, Psma6, Adra2b, Csad, Acadvl, Cotl1, Exosc5, Btbd2, S100a16, Slc7a12, Sod1, LOC690109, Akr1a1, Slc48a1, Gsta2, Pklr,
Asic3, PTHR1, Hand1, Klc1, Rarres2, Lamp1, Plcg1, Lrpap1, Gfra3, Eif4g2, Ctsd, Pkd2, Cx3cl1, Cox7b, Sar1b, Aspg, Rps20, Maf1, Rps19, Adra1b, Pitpnb, Esam, Pdia3, Pacc1, C18h18orf32,
Clcn1, Taldo1, Mrps16, Echs1, Arhgap8, Plpp2, Slc17a5, Cxxc5, Rpl10a, Nit1, Sdhb, Mgst1, Psmd2, Nme2, Fbln5, Rpl39, Kcna2, Mbd3, Btf3, Dao, Rai14, Dpp4, Slc3a1, Rab11fip3, Nme1,
Fst, Tcea3, Smad5, Bcr, Ndrg1, Thnsl2, Cpd, Dohh, Esd, Ccnk, Pmvk, Vdac2, Psme1, Ankrd13c, Pcyt1a, Emc6, Cbx6, Gldc, Ccr5, Tmlhe, Tgm2, Cryab, Hspa4, Ndufb5, Hk1,
Ip6k1, Tsc22d1, Bsg, Pttg1ip, Tln1, Pgk1, Nomo1, Gpc1, Ddc, Nop53, Ubl4a, Cops6, Akr7a3, Perp, Ndufb10, Crat, Mdh1, Bckdhb, Kmt2b, Sars1, Slc6a18, Pmm2, Mxd4, Slc22a2, Ctsh,
Pip5k1c, Ndufa3, Cyp2e1, Cc2d1b, Ddx27, Pabir1, Isyna1, Atp1b1, Cyp1b1, Ppm1f, Mmp15, Tbc1d10a, Tprg1l, Cdkn1a, Abtb2, C13h1orf115, Eef1b2, Poll, Dpys, Psmb7, Krt7, Rnpep, Ephx2, Wdr83os, Bsnd,
Babam2, Rest, Mpnd, Rab17, Gabarap, Nr2f6, Tle2, Cox19, Avpr2, Pkn1, Brd2, Mpc1, Cuta, Ndufv2, Tnfsf12, Slc19a1, Tpsb2, Baat, P2rx2, Ldhb, Rap1gap, Tbca, Raly, Slc22a18, Mrpl9,
Atp5mc2, Mdh2, Gnmt, Mag, Abca2, Phlda3, Mgat1, Ywhag, Bmal1, Pcsk7, Cltrn, Rpl23, Mgmt, Chst10, Eef2, Trap1, Kank1, Micos10, Slc25a10, Tpcn1, Isca2, Haao, Clcnka, Lamtor1, Fth1,
Cox7a2l, Itpa, Ccng1, Copz1, Vps9d1, Csrp1, Wbp2, H1f0, Srrm2, Glmp, Ubqln4, Gnb1, Med25, Pts, Cox14, Eps8l2, Uap1l1, Mrps5, Pmpca, Klhdc8a, Pck1, Atp5f1d, Apoe, Atp6ap2, Cryz,
Anpep, Slpi, Abcb6, Gc, Mrps7, Slc22a12, Dnpep, Nptxr, Banf1, Abhd14b, Upb1, Sert1, Spp1, Ibsp, Tst, Sec31a, Macrod1, Swi5, Septin4, Atp5pb, Ezh1, Nfe2l2, Gstp1, Rnf10, Gdf15,
Mogs, Sulf2, Arf5, Gsta3, Hcfc1r1, Eif5, Arl2bp, RGD1564906, Acadl, Acads, Hspe1, Odc1, Hpn, Tcp1, Ldhd, Isg20l1, Agpat1, Oplah, S100a1, Cavin3, Atp5mc3, Dcakd, Ubxn6, Pitpnm1, Entpd4,
Ampd2, Dusp2, Hipk2, Glyatl2, Cyb561, Espn, Camk2n1, Mmp2, Dapk1, Ndufa10l1, Bckdk, Igfbp2, Orm1

Down-regulated or lower (287):
Lyz2, Tuba1b, Ldhal1, Rack1, Bkgd, Atp5f1c, Arf4, Rbbp7, Dgkg, Wdfy1, Arl1, Adora3, Prxl2b, Rpl35a, Palm2akap2, Derl1, Snx3, Mmp14, Prlr, Rhoa, Park7, Sult1c2a, Cltc, Apoo, Ciao2a,
Pgap6, C1qc, Hadhb, Tmcc2, Igsf11, Aldh6a1, Plac8, Ube2b, Iah1, Defb1, Timm13, Epcam, Commd8, Enpep, Atp6v1c1, Eci3, RGD1565157, Acadm, Tmem134, Mif, Prkar2a, Cib1, Adsl, Sec11a, Selenof,
Tmem256, Irf7, Tns1, Copa, Cmbl, Slc38a2, Echdc2, Araf, Hnrnpk, Tmed7, Tpm4, Rab29, Plpbp, Comt, Ces1c, Myh9, Col4a5, Slc7a9, Kiaa1191, Ctss, Ccn2, G6pc1, Grpel1, Fam120a, Cd74,
Bzw1, Popdc2, Itgb1, Slc37a4, Impact, Anp32e, Ndufb8, Atp5f1a, S100a4, Ppp1cb, RGD1561181, Cpped1, Rpl29, Marchf6, Atp5po, Nlgn2, Fmo1, Mtarc2, Chd1l, Vegfa, Phpt1, Pcca, Acsm2, Fbxo9, Hmgn1,
Aif1, Chtopl1, Tmed10, Nlrp6, Sfrp2, Ndufs2, Pyroxd2, C1qa, Pgrmc2, Cpeb4, Snx5, Gatm, Anapc11, Tagln2, Uba2, Plekhb2, Apcs, Mrfap1, Atp5mc1, Ca2, Fbp1, Cd53, Txnip, Slc22a1, Tgoln2,
Psmd12, Luc7l2, Cnn3, Cox5a, S100a9, Mcrip2, Gmfg, Msrb1, Rps3a, Nrep, Ren, Rufy1, Ppp1cc, Fbxw11, Bpgm, Hnrnpm, Eif3a, Rps8, Cdh1, C1qb, Slco1a1, Sorbs1, Top1, Acta2, Fhl1,
Tbce, Cdc42, Nt5e, Pgam1, Son, Gclm, Cdc50a, Gfm1, Acox1, Tmed9, RT1-Da, Rpsa, Cstb, Bri3, Atp2b1, Pawr, Npc2, Lrp2, Rad23b, Igfbp5, Slc27a2, Bola3, Eif5b-ps1, Npm1, Fos,
Zfp36l2, Srsf11, Hnmt, LOC120101643, Eif2s1, Ybx3, Tyrobp, Snrpb, Pgrmc1, Ndel1, Tardbp, Calml4, Spp2, Gspt1, Prph, Mob4, Rgs2, Etnk1, Srsf5, Lsp1, Ran, LOC682398, Psmb4, Anp32a, Kmt5a,
Ccdc47, Prdx1, Hao2, Pecr, Glul, Snx6, Calm3, Pnp, Rraga, Cth, Alas2, Wwc2, Uqcrc2, Adh1c, Txn1, Tmed2, Gadd45a, Smtnl2, Klk1b3, Gstt3, Rpl10, Rheb, Atp6v1a, Rpl32, Psmb3,
Dusp7, Klf6, Plau, Slc25a3, Gdi2, Calm2, Crtap, Sptbn1, Ncbp1, Cisd2, LOC685548, Galnt11, Hspa8, Tpt1, Csde1, Clta, Nit2, Rbm10, Ccl6, Ggh, Eps8, Aadat, Rps17, Zfp36l1, Umod,
Glod5, Mtmr6, Tff3, Jade1, Rps11, Ifngr1, Slc25a52, Dhtkd1, Trim35, Zfx, Psph, Kgd4, G0s2, Selenop, Uqcrh, Canx, Ugdh, Mrps35, Scoc, Tln2, Slc4a4, Sdcbp, RT1-DMb, Fmc1, Grn,
Ivns1abp, LOC302085, Acy1, Calb1, Chchd3, Grhpr, Acaa2, Gbe1, Vps29, Vps4a, Mrpl15, Tacr1

Gene list: Daunorubicin-3.25 mg/kg in Saline-Rat-Kidney-5d
